Organism: Homo sapiens
Source: Enrichr library LINCS L1000 Chem Pert Consensus Sigs
Set type: genes differentially expressed after treatment with a drug or compound
Resource: https://maayanlab.cloud/sigcom-lincs/#/Download

Up-regulated or higher (244):
ACAD8, ACTA2, ADGRA3, AEBP1, AMD1, ANOS1, ANXA2, ANXA6, APBB2, APOBEC3B, ARHGAP12, ARMCX2, ASF1A, ASPN, ATP6V1C1, ATP6V1G1, BMI1, BNC2, BPHL, BRD3, CAP2, CAPG, CAPN2, CASP10, CCK,
CCND2, CCNF, CD55, CD93, CDC42, CDCA4, CDH1, CDH11, CDH3, CELF2, CILP, CLIC5, CNN3, CNTNAP2, COL10A1, COL11A1, COL5A2, COL8A1, COLEC12, CRCT1, CSGALNACT1, CST6, CSTB, CTSK, CTSS,
CUX2, CWH43, CXCL14, CYP1B1, DAPK1, DAXX, DDX3Y, DNA2, DNAJA1, DPYSL3, DSP, DUOX2, ECM2, EFHD1, EGFL6, EIF1AY, EIF3D, EIF4G2, ENC1, ENOPH1, ENPP1, EPB41L4B, ESRP1, ESRP2, EZR,
F2RL1, FABP7, FAM171A1, FASTKD5, FBXW2, FERMT1, FN1, FOSB, GAL, GALNT10, GASK1B, GJA1, GLO1, GOLM1, GPR143, GPRC5A, GRB10, GREB1, HAT1, HERC5, HLA-DQA1, HMGCS1, HNRNPK, HOPX, HS3ST2,
HSD17B6, HSP90AB1, HSPA8, HSPH1, ICAM4, IFIT1, IFIT3, IGF1, IL17RB, ISG15, ISLR, JAG1, KDM5D, KIFAP3, KLF2, KLF4, KLF6, KLHL21, KLK10, KLK2, KLK7, KRT1, LAMP3, LAMP5, LAPTM4B,
LMNA, LMO3, LRRC15, LRRC17, LRRC8B, LY6D, MALL, MAPK13, MARCKSL1, MDK, METTL9, MICAL2, MMP11, MN1, MRPS2, MXRA8, MYBPC1, NAV3, NCAN, NEDD4L, NEFH, NID2, NKX2-1, NLRP2, NRN1,
NSG1, NUAK1, NUDT4, OAS2, OGN, OLFML2B, OLFML3, OMD, PAK1, PBX3, PCSK2, PDLIM3, PDP1, PFKFB2, PIP5K1B, PLBD1, PLGRKT, PNMA1, POSTN, PPP2R5E, RAB11FIP1, RAB25, RALB, RAPGEF2, RBM3,
RBM47, RBP1, RNF144A, RPS4Y1, RRM1, RSAD2, S100A10, S100A7, SAT1, SATB2, SCO2, SCUBE2, SERINC5, SET, SFRP4, SHROOM2, SIRT3, SLC35F2, SMYD3, SNX10, SORD, SPARCL1, SPIN1, SPINK5, SPON1,
SPRR1B, ST6GALNAC2, ST6GALNAC5, STAM, STC2, STEAP1, STMN2, SUCLG2, SULT1C2, SUPV3L1, TCP1, TFAP2C, THAP11, THBS2, TJP2, TM4SF1, TMC5, TMEM268, TMEM38B, TMSB15A, TNFSF10, TPD52, TPSAB1, TPSB2, TRIB2,
TRIM36, TTC39A, TUBB2A, TUBB3, TUBB4B, TYRP1, UBE2D1, UGP2, VANGL1, VAT1, VCAN, VPS28, VSNL1, WSB2, YES1, YWHAE, ZBED5, ZNF165, ZSCAN18

Down-regulated or lower (246):
ABCB1, ADAMTS1, ADIRF, AGT, AHSP, AKR1C1, AKR1C2, AKR1C3, AKR7A2, AKT1, ALAS2, ALDOB, AMDHD2, AMIGO2, ANO10, ANPEP, APOA1, APOC2, ARAP3, ARHGEF10, ATP2A3, ATP2B1, AXL, BAX, BCAP31,
BCL2A1, BEX3, BLNK, BSG, C1QA, C1QB, C4BPA, CA12, CANT1, CCL19, CCL20, CCNB2, CCR7, CD40, CD52, CD63, CD72, CDC20, CDH2, CDKN2C, CDR2L, CHGB, CHI3L1, CHMP4A, CLK4,
CLU, COXFA4L2, CPS1, CRISP3, CSF1R, CSRP2, CSTA, CTSC, CUX1, CXCL12, CXCL13, CXCL9, CYBA, CYBB, CYFIP2, CYP4F3, DEFA5, DGKA, DSE, DST, DUSP2, DZIP1, EIF5, ELOB, EMX2,
ENPP2, ETNK1, EXOSC4, EXT1, F3, FADS3, FASN, FBN2, FCER1G, FGB, FGF2, FGL1, FKBP2, FOXD1, FOXF1, FXYD2, G6PD, GABRE, GALNT7, GANAB, GATM, GOLGA8A, GOLT1B, GSTA1, HAMP,
HBD, HP, ID1, IGFBP2, IL7R, INPP5A, INSM1, ITGB8, ITPRID2, JMJD6, KCNK3, KRT18, KRT8, KYNU, L1CAM, LDOC1, LYZ, MAGEA1, MAGEA12, MAGEA3, MAGEA6, MAL, MANBA, MATN2, MEIS1,
MEIS2, MFSD1, MGAM, MGLL, MMP9, MS4A1, MS4A3, MT1HL1, MT1X, MT2A, NAA10, NAT1, NDRG1, NNMT, NTS, NUDT9, OBSL1, OXTR, P3H2, P4HB, PAX5, PAX6, PCK1, PCM1, PCOLCE2,
PDGFD, PDZD2, PDZK1, PEG10, PERP, PFKFB3, PGAM1, PITPNC1, PITX1, PLAGL1, PLCB1, PLEK, PLTP, PPP1R16B, PPP1R3C, PRDX2, PRDX6, PRKACB, PRMT1, PROM1, PRSS21, PRUNE2, PTGDS, PURA, PXMP2,
RABAC1, REG1A, RGS13, RLF, ROBO1, RPL10, RSRP1, RTN1, SCARA3, SCRG1, SEC61A1, SELENBP1, SERPINA1, SERPINA5, SERPINE2, SFRP1, SGCE, SLC12A2, SLC2A1, SLC35D1, SLC38A1, SLC39A8, SLC3A1, SLC6A8, SLC7A11,
SLPI, SMC1A, SPIB, SPINK4, SPRY2, SRGN, SSBP2, SSR4, STK10, STUB1, SYNGR2, TCL1A, TCN1, TESC, TF, TFAP2A, TFF3, TFPI2, TGFBI, TGFBR3, TGM2, TIMP1, TIMP3, TKTL1, TLR2,
TMT1A, TNC, TNFRSF11B, TNS3, TOB1, TOX, TPD52L1, TPM2, TRHDE, TSPAN13, TSPYL2, TXNIP, TYROBP, UCP2, UGT2B28, USP36, VCAM1, VEGFA, WNT5A, ZNF586, ZNF91

Gene list: Toluene-Diisocyanate
